Gene list: BRD-K42678365
Species: Homo sapiens
Database: Harmonizome dataset LINCS L1000 CMAP Chemical Perturbation Consensus Signatures
Set type: small molecule perturbation
Association: gene-small molecule associations by differential expression of gene following small molecule perturbation
Measurement: gene expression by L1000 assay

Increased expression (8):
- SNAP25 (synaptosome associated protein 25)
- SLC12A2 (solute carrier family 12 member 2)
- PRKCH (protein kinase C eta)
- APPBP2 (amyloid beta precursor protein binding protein 2)
- LDLR (low density lipoprotein receptor)
- SCD (stearoyl-CoA desaturase)
- AMHR2 (anti-Mullerian hormone receptor type 2)
- DHCR7 (7-dehydrocholesterol reductase)

Decreased expression (10):
SIRT3, CASP10, FAM110B, POLR2L, GNAS, ZC2HC1C, NOTCH1, GAL3ST4, CDC20, IFIT2
